Organism: Homo sapiens
Source: DSigDB
Evidence: expression signature from Connectivity Map microarrays

Down in HL60 cells (1):
- APP (amyloid beta precursor protein)

Down in PC3 cells (3):
F2RL1 PXN SGPP1

Up in PC3 cells (14):
TNFAIP3, ICAM1, HSP90B1, BIRC3, UGCG, AKIP1, IL6ST, CXCL8, NFAT5, LINC00273, CXCL1, NUAK2, TGFB2, MET

Compound: vincamine
